MCF7 LUMINESPIB 100NM 24H
Homo sapiens, Enrichr library Sciplex Drug Perturbation Signatures 2025

Set type: genes differentially expressed after treatment with a drug or compound
Resource: https://jaspar.elixir.no/

Up-regulated or higher (498):
H3C4, THRB, NRG3, UBE2Z, SBNO1, TASOR2, PPP6R3, CSDE1, EIF4B, ADGRG6, PIKFYVE, FRMD3, ARRB1, FLNA, GRB14, ZFYVE16, APPBP2, NUCB2, DAG1, TRIM56, FAAH2, UBR5, SLC2A10, ROCK2, KSR2,
NCOR1, HMGCS1, ARHGAP5, MDGA2, ERBB4, SERINC1, CTSD, AP1G1, TXNRD1, BTG1, HDGF, APLP2, HACD2, PRKAR1A, XRN1, ITPR2, MYO5C, EEIG2, UBE2H, CLU, MYOF, MKNK2, PRRC2C, CANX, PTK2,
ANXA3, CACNB2, RBL2, PTPRK, RAB10, CALCR, ABL2, SOS1, TRPS1, TUBB4B, ATF7IP2, DNAJC15, KPNA6, SF1, YPEL3, SEC16A, UBC, STARD10, ENSA, DSPP, ATOSA, PRXL2A, DCAF7, TPST1, TUBA1C,
ATXN1, RPL37, MBD5, SCAF11, STAU1, HSPA8, MYO5A, GNAS, PRR11, APOLD1, DRAM1, SGMS1, DCDC2, CAPN9, CGN, KIDINS220, SESN3, XIAP, MALRD1, TXNIP, LMNA, NBEA, CCT4, RRBP1, CDH18,
CPLANE1, GLG1, PRICKLE2, STRN3, DHX36, NCOA1, SEC63, HS6ST1, LRP10, KDM5B, HSP90AB1, FNDC3A, STARD13, IGSF3, SMAD5, TCF25, C1QTNF6, PAFAH1B2, AHSA1, FGFR1OP2, KDM2A, REPS1, CCDC186, NUMB, DNAJC13,
ARHGAP21, EFCAB14, ALCAM, HSPA9, DNAJB1, FBXO34, FGD3, CBX5, GAN, TMBIM6, ZNF292, CENPE, SLC38A2, EIF2AK1, SIPA1L1, CEP350, USP8, RHBDD2, HSPA1B, CTNNA3, FBP1, PTPN14, KMT2A, PCYOX1, SLC39A6,
SLC26A2, MED13, SYNJ2BP, ENPP1, PPP1R13B, CSNK1A1, IKZF2, PSMD1, TGOLN2, THOC2, HMGB1, NHSL2, KLHL36, TMEM263, MTSS1, PIK3C2A, KIF14, SCD, FZD6, HP1BP3, NCKAP1, BAZ2A, USP34, LRIF1, SPOPL,
SLC43A2, DIAPH2, NUCKS1, BBS9, LIPH, KMT5B, MXD4, MMAB, DST, VPS13B, PDZD8, HIPK2, PTCD3, CTNND2, ITPRID2, ARL6IP1, BCAS4, USPL1, TENT2, SOAT1, GAS2L3, DDR1, AURKA, SMARCC2, SPPL2A,
SFTPA2, VCP, FIGN, CSNK1D, MED13L, ZMYND8, GLUL, SEL1L, NUP160, CKS2, GCC2, CYB561, SGPP1, DHX32, FDPS, GREB1L, RPL29, EEF2, RAPH1, KPNA2, DNAJB6, GOLGA4, RPL18, CCT3, CD55,
HECTD4, TNKS, HDLBP, ABCC5, SH3BP5, RBM47, BLTP1, LGR4, ATP1B1, USP47, AEBP2, RC3H1, TRAM2, GFPT1, NUFIP2, PTOV1, SLC38A1, IDI1, RPL15, SLC7A2, SLC9A2, HERC4, SYTL4, SRRM2, FKBP4,
ANK3, CDC50A, PAWR, NRAS, HEATR5A, ATP2A3, ZDHHC20, BCKDHB, FGF13, MYCBP2, RELL1, PGM3, SLC12A2, GLCCI1, ARFGEF2, CMBL, HACD3, OSBPL8, CHD6, RNF115, EPB41L5, SLC5A3, PLCXD3, ADAMTS19, CCNB1,
PLCB4, TSC2, ASPM, SYNE2, SQSTM1, ITGB4, TPX2, PANK3, ATP11B, COG7, LRRFIP1, KIAA1217, PRRC2B, GNGT1, CALU, HUWE1, H2AC6, ATRX, FOXA1, LPGAT1, UBQLN1, RSBN1, TPBG, TAPBP, VPS13C,
NDUFS1, HSPA1A, SQLE, MPP7, CCDC47, PHF3, SEC23A, CAPN8, TM7SF3, FKBP15, STK38, NAALADL2, GPC6, LGALS12, TET3, PDPR, LUC7L, SLC25A29, SUPT5H, RABGAP1, RAD21, PDE3B, SEC31A, CENPF, LRRC58,
WAC, VIRMA, PSMD6, PPM1D, PTPRF, SCAMP2, ARHGAP35, UBR4, CPEB2, BCAS1, EIF4G3, YY1, UST, HSPD1, IP6K2, AFF4, BIRC6, RPL8, SON, BRD4, HSPH1, PCDHB16, ADAMTSL3, SYNGR2, RPS9,
SLC35E1, ZFC3H1, LRBA, SSBP2, HSP90B1, MBTPS1, ACTN4, PHACTR2, PSMA1, SRGAP1, MAVS, LARS2, MYLIP, HSP90AA1, NUMA1, CKAP5, PDCD4, ERMP1, INSIG1, ESYT2, PDE4D, RBMX, UTRN, PPP2R3A, N4BP2,
GOLGB1, BASP1, PAN3, CBFA2T2, CALM1, NCKAP5, APP, PERP, ITGAV, SECISBP2L, TAF15, METTL16, DMXL1, ARHGAP18, EMSY, CAB39L, RPL27, PSD3, ABHD12, TOB1, PRPF3, FXR1, FHIT, VDAC2, LTAP1,
TSPAN14, CKAP4, YME1L1, SNTB2, PCBP2, ZFAND6, PPP1R2, USP33, SETD5, LYPD6B, CCSER2, FGFR2, CREBBP, ANKRD50, ELOVL2, SDC4, CFLAR, PARD3B, SVIL, MDM2, MAP3K3, AKAP9, USP9X, ERBB3, SLTM,
RTN3, HNRNPUL1, SCARB2, ZKSCAN1, ACBD3, G2E3, GGA2, ATXN7L3B, NCAM2, RGS6, SERPINH1, UBE2B, LARP4B, DHCR24, CUL5, TUG1, NT5C2, RAB18, PPM1K, WWC3, SEC24D, MAPK10, SFXN1, ATP8B2, MBOAT7,
ARHGAP12, STX16, IQGAP1, MKLN1, TRIM33, TM9SF3, SLC1A2, ATP6AP1, GSPT1, NR3C1, FAM107B, GTF3C1, DNASE1, PPP4R3B, CRYBG1, IRS1, HCFC1, CLIP1, MARCHF6, TAX1BP1, CTNNA1, TPT1, ABHD3, QPRT, TMPRSS4,
TUBD1, RAB22A, GNS, RPL34, GTPBP4, MAN1A1, BCAS3, PPP2R5C, TOP2A, FGF12, TACC2, NOTCH3, RCOR3, PTGES3, ERC2, MTDH, CPNE3, PUM1, PTPN13, RANBP9, G3BP1, DIAPH1, GOLGA2

Down-regulated or lower (499):
POLR2A, DPH6, LCORL, STK39, RAB31, DGKH, CACNG4, SCARB1, LY6E, RRP1B, DOCK1, BZW2, S100A10, OLA1, PMEPA1, NPM1, RPL12, WDR20, FZR1, JAK1, OSBPL10, TMEM178B, RPRD2, GPR137C, GFRA1,
NRDC, ATOX1, MREG, SOX4, RPS24, MAD1L1, NSMCE2, CCDC57, GSE1, EXT1, CCND1, DNMT1, TULP4, PKIB, NAV1, ULK1, CENPK, KLHL27, MAP4, CENPP, STIL, RPL35, NHSL1, EEIG1, SYTL2,
CXXC5, RPS19, MAPT, H1-10, BMP7, CSPP1, ELOF1, CABLES1, PPM1E, SMAD3, RPL4, NSD2, TRAP1, HNRNPF, BTF3L4, SEMA3C, AMZ1, E2F3, BMPR2, CA4, TAMM41, EVL, MRPL57, SATB2, STC2,
PLXNA4, GNB1, SNRPD2, PRKCE, EMCN, RHPN2, RRM2, THSD4, TMEM150C, TRIM37, ZSWIM6, CDK6, FANCA, ARPC2, KRT8, PRLR, KCNK15, TOP6BL, TNPO3, SLC24A3, UBE2D2, EMP2, HEATR6, SLC16A6, WDR45,
MYH9, PRKCA, DNA2, RPS6KA5, RBM15, HAT1, USP48, DNAJC22, CHD9, PUS7, HIVEP3, TMSB4X, PFKFB3, AREG, RALGAPA2, ASXL2, VTI1A, DDX6, GREB1, RPN2, ORAI2, ZNRF1, RNF213, ABR, P3H4,
TMSB10, ARPC1B, CPSF6, ATG7, LONRF2, EGR1, HSPA5, PHACTR4, ATP9A, R3HDM2, GATAD2B, POLE2, TECPR2, KMT2C, KYNU, ATL2, LARP1, RNF4, NRIP1, WWTR1, BRCA2, ARHGDIA, TSPAN15, HS6ST3, EIF2AK2,
FBXO42, GMDS, CEP128, RPL3, MDN1, LSR, CPT1A, PITPNC1, IMMP2L, SMYD4, FCHSD2, DAAM1, MLLT10, COL5A1, SRPK2, TPM4, PTMA, NRCAM, ULK4, CERT1, MRPL13, BMERB1, MTHFD1L, IPO4, HIF1A,
TK1, AK1, SETD2, BCL2, CASP8AP2, CYP1B1, FANCC, MCPH1, FAM120B, MBOAT1, TCF12, RBM6, ZNF429, LLGL2, RHOC, MGAT5, LDLRAD4, LRP8, DLG5, PLCB1, SIPA1L3, SLC1A5, HMOX2, ASAP1, TBC1D5,
PRRT3, DENND1A, CMIP, ADIPOR2, WWC1, ARID1A, CAMK1D, NDUFAF6, NFIB, FNBP4, JARID2, CSNK1G2, UCK2, SHISA9, MAST4, FLNB, PPA2, TCF7L2, EPB41L2, PTPN11, AGAP1, PFKP, GALNT6, SYNGAP1, BRIP1,
ZNF217, NFX1, SPINT2, PIP4K2A, SYAP1, SLC39A11, ANO10, RNASE12, MAPKAP1, RPL36A, TFF1, FKBP5, RNF24, HOMER2, NTN1, PDXK, NFATC3, YWHAE, FBXW7, RANBP17, FUS, CBR4, LARP1B, TTF2, PACS1,
DAD1, WDPCP, EID1, RASAL2, ST8SIA4, DIS3L2, PCSK6, TSEN2, SRBD1, MSH2, OSBPL1A, BRCA1, PLOD2, WWC2, GPD2, SCCPDH, MACF1, JMJD1C, GTF2IRD1, ABL1, GNAQ, PDIA6, CELF1, FANCI, CNNM4,
KAZN, MAGI3, RBL1, PPIB, SFXN2, RHOD, NHP2, TMED8, SERPINA2, TRAPPC9, THBS1, CBFB, APOD, USP32, UBL3, ABHD2, CNKSR3, MTHFD1, JUP, CDC14A, EXOC4, CD151, LDLRAD3, RFWD3, CLDN7,
CMSS1, ZNF609, RSRC1, MAML3, CLDN3, UBE3A, KRT18, PA2G4, PTPRE, ATAD2, EZR, PCLO, GINS1, SPIDR, WDR33, FAF1, GIPC1, EIF5AL1, RPS8, IGF1R, TMEM164, GATA3, HECW2, HERC2, SIL1,
STX8, CYBA, SPRED2, TANC2, ABHD11, NCOA3, RPS23, ARHGAP1, DNMBP, TET2, RARA, ABTB2, BAZ1A, AOPEP, MYO9A, SMC5, UGDH, MCM7, CCN5, CYRIB, CENPB, VAV2, DTNA, PDE7A, SMYD3,
HEATR1, SMURF2, SKIL, CD63, MACROD1, MYBL2, TPI1, FERMT2, PROSER2, PPM1G, MROH1, STRBP, ZHX3, CAMKMT, SYNJ2, TMCC1, CDV3, EPS15L1, TOP1, CCDC7, EPS15, PRIM2, NAP1L1, TMEM64, TPD52L1,
FRMD5, YWHAZ, H3-3B, POTEF, SCUBE2, UNK, ARID1B, PBX3, POLK, PPP1CA, CTDSPL2, P4HB, ACOT7, PKN2, APBB2, NSD1, IFI6, STAT1, XBP1, PFN1, ATP6V0D1, TASP1, SLC75A1, IDH2, RNF150,
TRIM27, ACVR1, CLSTN2, RMND5B, GATAD2A, SLC7A1, CHN1, KIAA0586, SLCO3A1, CUX1, KAT6B, ARSG, GPRC5A, SIDT1, TBL1XR1, CCSER1, MRTFA, HNRNPA1, GAPDH, CFAP44, DOP1B, SLC25A25, MYBL1, HS3ST3A1, TEX2,
CHLSN, LARS1, ASH1L, PARD6B, PTRH2, EML4, HSPB1, R3HDM1, RAD51B, KLHDC10, ELP2, TOM1L2, PABPC1, LAPTM4A, ZDHHC12, SACK1B, PRELID1, ARHGAP10, NCOR2, GDI2, ESR1, PATJ, SEPTIN9, ZNRF3, INPP4B,
BRI3BP, ATP1A4, ENOSF1, SUPT16H, VMP1, CEMIP2, SIN3A, VPS13A, ZFHX3, SCD5, NFATC2IP, NIBAN2, KRT19, CA12, MUC16, SULF2, NLN, FBXL17, MARK3, BLM, GTF2F2, PRKAR1B, MYB, PSMA7, TMPO,
ANXA2, MIDEAS, PARN, NME1, KANK2, ZMYND11, GNA14, RPLP1, MED12L, UVRAG, PRKDC, SMARCC1, ITFG1, SMG6, ENO1, METTL8, ACTG1, FMN1, XRCC4, PBX1, CDCA4, TPD52, APRT, TIAM1
